Organism: Homo sapiens
Source: Enrichr library LINCS L1000 Chem Pert
Set type: genes differentially expressed after treatment with a drug or compound
Resource: https://clue.io/

Up-regulated or higher (138):
IQGAP1, NUBP2, BHLHE40, IL21R, ADCYAP1, CRAT, NRXN2, CDKN2D, ZWINT, EPHB2, NVL, HNRNPH2, ATP2B1, CYP2A7, APOE, CDS2, ARPC2, CACNA1D, FOXC2, PKLR, AMACR, SNX6, ST3GAL6, GDF10, CFH,
DYRK2, PDE4DIP, NOX4, SND1-IT1, CDC40, IFT122, PKIG, HLTF, UBQLN2, FRS2, ADAMTS5, UTRN, ATF2, EPS8, FAM90A1, IER3, HDGFL3, GOLGA2, JPT2, GPATCH8, GK, ATXN2L, HTR5A, CAPZA2, FASTKD2,
TRIM13, HSPA13, NR2F6, DYNC1LI1, DOCK9, GULP1, MBNL2, HIGD1A, ELK1, SNHG32, C6orf62, PMP22, PLPBP, HSPH1, ITGB3, CHRD, PNP, GNL3L, ARL4A, ABCF2, BAIAP2, MISP, ELP4, STXBP1, PNLIPRP2,
CMAS, ADH5, PMPCA, CACNA1I, PACSIN3, MAGI1, HSPA1L, ANKRA2, LOXL1, GNAT1, HTR3A, CRYZ, WHRN, EIF3B, KIRREL1, MPC2, ART3, RAB3GAP2, NT5C, USP22, CAPRIN2, DICER1, ABCA5, PMM2, ASAP3,
CRH, DLEC1, PROS1, CNPPD1, ADAP2, DPM2, GHR, HEBP1, NOP14-AS1, COPZ2, ATXN1, CAST, IGFBP1, CARD8, EPHX2, ABCA6, ALOX5AP, CCR9, TATDN2, ENDOU, DDX31, RFNG, B9D2, CAPG, MELK,
CAMSAP2, RSU1, FOXL1, ENTPD4, SH3BP5, IDH2, HLF, DDB2, DECR1, ETV2, IL16, PKP3, NPEPL1

Down-regulated or lower (233):
CD84, PLK1, BCAR3, AGK, FGF18, EIF4EBP1, NENF, FRAT2, TRAM2, HFE, CIC, PTK2B, ARHGAP1, CHML, DBN1, ANKRD36BP2, NUSAP1, DNASE2, TCERG1, CDH18, ALAD, GNB3, EXTL1, ZNF862, ARHGEF40,
STX1A, ABCC6, FEZ1, GNAS, APAF1, KCNJ5, CACNG1, ZNHIT2, CACNA1I, AHCYL2, TRPM3, COL4A3, CYP1A1, CACNA2D1, OXCT1, ARSB, SNCA, CCR1, COBLL1, TIMM17B, FUT2, CUL5, ADGRE3, CAD, CCNC,
CLDN11, DAXX, ARFIP2, CDC123, H2AC6, ZNF787, ANKRD27, ADGRA2, ASNS, KLF9, BEND5, RRP8, ARL1, C7, BABAM2, GPR25, E2F3, CYB5B, ADCY1, SMC4, ASS1, PTPN21, EBP, ABHD2, DEFB1,
DUSP3, PPID, COX5B, PTPN13, GPR176, BICD2, PSME2, MYL9, BMAL1, GFI1B, RRN3, CCNP, AGPAT5, DNAJC6, ARHGDIB, APPBP2, SGF29, PIP4K2B, ATN1, GUCA2B, BTN3A1, ATP5MJ, GMPR2, H2AC8, ARHGAP26,
GABRG2, ALOX12B, CES3, ZFTA, AMD1, GORASP2, DEGS1, CIAO3, ACO2, ALOX12, CDC16, PPP2R5B, VCAN, CENPE, KIFBP, KCNK15, FERMT2, GRAMD1C, ATP2C1, FUBP1, TOX4, EPS8L2, CD86, ELMO1, ABCC8,
TFDP1, RETREG2, CAPNS1, ANXA5, BRD3OS, GPAA1, COL5A1, CDC42EP2, PRR5, ADRB2, ZC2HC1C, DCAKD, GTF2A1, STAT5B, ASB8, WASF3, MIF, PPP1R13B, GK, GABBR1, CHD9, CCR10, EED, TMCO1, BAD,
CLOCK, AP4S1, ZNHIT6, CNIH1, PCDHGC3, GRK3, C2CD2, LAGE3, MTCL1, AMH, SACK1E, H2AZ2, EIF4G1, ZNF783, CAMK2B, CDC14A, CENPA, ARHGEF10, CISD1, GPATCH3, ADAM5, FYN, ATP2A3, IFRD1, CD47,
GPX7, TOR4A, COX6A1, COG7, GUCY1A2, ELSPBP1, TSPAN6, ACTR5, ZNHIT3, GPLD1, FOLH1, CENPN, ALDH3B1, MSH6, GNG11, IKBKE, CDKL5, CARD14, ARID3B, COL4A6, GABRA5, FRAT1, ANKLE2, CLDN9, NET1,
GAR1, ARPP19, CHKA, HROB, IL1B, CES1, LSR, HNRNPC, ABR, COA1, ANKHD1, ARMC8, ASB1, FXYD3, GPR37L1, ZNF79, BCL6, BACH1, TCF3, H2BC5, AGPAT1, ARAP2, CHRNA4, NELFB, UFM1,
ACTB, UTP25, CDYL, HGF, ADAM22, ASTN1, PTPRC, FGFR2

Gene set: CPC010 MCF7 24H-itavastatin ca-10.0
